Carbamazepine
Homo sapiens, Enrichr library LINCS L1000 Chem Pert Consensus Sigs

Set type: genes differentially expressed after treatment with a drug or compound
Resource: https://maayanlab.cloud/sigcom-lincs/#/Download

Up-regulated or higher (249):
WFDC2, EN1, APOBEC3A, TYMP, RTN2, RAB25, S100A9, SERPINB2, CALB2, CXCL11, LDHA, LOX, NME4, TENT4A, DEK, NCAPG, RDX, ANP32E, G0S2, CDKN2C, NNMT, IL32, TNNT1, TRIP13, RANBP1,
GUCY1A1, FST, COL4A5, EFEMP1, AUTS2, S100A7, PIMREG, POLE2, ASPM, CDKN3, PTTG1, NCAPD3, CEACAM8, STK26, IGFBP4, TTK, SLC25A24, MCM3, RHOBTB3, CALR, SNX10, FABP7, JMJD6, CLIC3, TUBA3D,
PRKCB, PSRC1, GINS1, ESPL1, PYCARD, MFAP2, DCK, CA12, BUB1, UBE3C, BUB1B, SNRPB, ANGPT1, MB, PTGER3, CALML5, PLK1, AURKB, ARHGDIB, SRSF7, VASP, CCNB2, CD248, NR1H2, GYS1,
SLPI, SLN, CXCL10, MAD2L1, TYMS, CA11, ITGB2, ACSL1, CENPE, ADM, DDX39A, F3, B4GALT5, CD83, TMEM131L, PAFAH1B1, MAP3K5, F12, KIFC1, TACC3, TOP2A, BIRC5, ANGPTL4, GNA15, P3H2,
INA, RPS4Y1, PPAT, TARP, PRC1, MMP9, RACGAP1, CRYAB, RRM2, AZGP1, LYN, PI3, C1QA, LY6E, DLGAP5, RASGRP1, SAMSN1, PRKACA, CAMP, FUS, MYBL1, CDC20, TACSTD2, DBF4, APOBEC3B,
CITED2, COLGALT1, CYP26B1, EFNA5, STMN1, SPDL1, TPM4, YWHAH, S100A8, UBE2S, KLHDC3, RPA2, CKS2, OBSL1, HEATR1, IFRD2, CCNA2, RAB8A, ENG, TPX2, FXYD5, F13A1, CENPF, BAZ1A, ADGRL2,
SNAP25, TTN, HSPA8, CCNF, MCM6, NRCAM, CAV1, GPX3, CYB5A, ACTA1, AMD1, RBP1, SPC25, MRPL12, PCLAF, FOXM1, DKK1, STUB1, GTSE1, EPB41L4B, PSMB3, STMN2, KRT7, CDK1, HMMR,
HMGB2, NPY, UBE2C, CDC42SE1, NETO2, KRT19, CST7, RAB13, KIF18B, CAV2, MAP7, TUBB4B, SUMO3, KIF11, EMP3, ADA, GZMB, CDCA3, LMNB2, NLRP2, PAFAH1B3, ACTN1, SRM, MCM5, PMM2,
KIF4A, PDAP1, PTP4A3, GPR37, EREG, KIF20A, MEX3D, LCN2, COL1A2, CA2, PON3, PPP1R1A, VTCN1, YWHAE, KRT16, PFKP, EEF1A2, LMNB1, GBP1, HSPB6, KMO, RHOD, NELL2, FAM216A, MGAM,
ARHGDIA, PITX1, HAS2, KRT14, CKAP4, CDC42, RAB27A, NUSAP1, CCR5, ECHDC3, NREP, VPS72, HDGF, CHI3L2, DCPS, TMSB15A, LTF, CAMKK2, GAL, DEPDC1, CTSZ, TGFB1, MCM10, ANP32A

Down-regulated or lower (247):
CEACAM5, BRD2, ACKR3, FDXR, TLE1, MERTK, CIRBP, KRT20, SLC19A2, NR4A2, TARBP1, CXCL2, A2M, PLAT, LDLRAD4, ARL4A, INHBA, ZMAT3, CLU, GPNMB, THBS2, PDGFRA, PAN2, ATP6V1C1, TLR4,
ADO, DDIT3, CYB5R1, DUSP5, RAB9A, LARP6, TPP1, ADIRF, GDF15, CDKN1A, MICAL2, MAFB, MTUS1, CTSK, AKR1C1, CXADR, EYA2, GPX2, IRF9, HMOX1, RCAN1, GSN, MPPED2, ZDHHC11, DDB2,
EHD3, COQ10B, SLC12A2, SLC1A4, BTG3, DOCK1, SPINK1, PHLDA1, GPER1, ARHGEF2, WIPI1, TACC1, CDKN1B, YTHDF1, BHLHE40, ARHGEF3, AVPI1, DYRK3, ZCCHC24, ARMCX3, BAG3, ARHGEF40, PABPC3, ARHGEF10, SCN3A,
SLC46A3, PTGS2, NSDHL, ANXA5, DKK3, NPC1, FGF13, ADD3, FGFR1, CD55, SESN1, SLC30A1, CRISPLD2, CEMIP, FZD10, GOLGA8A, PSAT1, NCK2, CBLB, ATF3, KCNQ1, PRNP, OLFM4, MYH11, UQCRH,
ATP6V1G1, MUC4, LRP4, UAP1L1, UPF3A, IMPA1, FZD6, SCPEP1, ANO1, TGIF1, EPS8, PSAP, BAMBI, ARL8B, PTPRD, PPM1D, ZFAND6, AKR1C2, ECM1, SQSTM1, HERPUD1, MT1F, GEM, SATB2, TMT1A,
ATP2B1, FYN, SARAF, ABCC5, DCN, ETV5, NFIL3, UFM1, TNFRSF10B, GPC4, LRRFIP1, SPRY2, SCD, AKIRIN1, NTRK2, HTRA1, MEX3C, GNAI1, SFRP4, BHLHE41, FGFR3, IER5, MAGT1, MXI1, ABHD4,
PER2, IL6ST, TSC22D3, GLUD2, PLSCR4, TFF3, CCNG2, SORBS1, FUCA1, STOM, CEACAM7, MKNK2, RUBCNL, ITGBL1, TRIM8, ISCU, SCNN1A, PLPP1, GADD45A, GPR137B, ERLIN2, HLA-B, JMJD1C, KLF4, HECA,
PTCH1, TOB1, CDK5RAP3, MAP1LC3B, NOAZFP, GREM1, FABP1, SERINC5, PHLDA3, APOD, MSLN, MSMO1, SPRED2, ANKRD11, PARP2, ETS2, MUC2, FDFT1, ENGASE, TSPAN7, DDIT4, NRBF2, ASAH1, IFI6, PIK3IP1,
HEPH, COPS7A, ATP6V1D, DCTN4, NUCB2, AKR1C3, GRAMD2B, ATP6V0B, NAP1L3, E2F2, RRAGC, COL14A1, SOCS2, SRPX, ASPN, VDR, CHIC2, XPO7, NEU1, SLC7A11, NPIPA1, DACH1, DST, MT1H, LY96,
IFI27, TNFAIP3, MFAP3L, MT1G, C1QTNF3, SIAH1, COL11A1, EGR2, ACVR1, UQCRB, CCN2, SRGN, SPARC, INSIG1, TRIM22, SPON1, CAST, CLIC5, ITM2C, GOLGA8H, LAMP1, RPS27L
